# OTX2_KO_GDS4440_424_mouse_brain (fourth ventricular choroid plexus)

Organism: Mus musculus (genes given as human orthologs)
Source: Harmonizome dataset GEO Signatures of Differentially Expressed Genes for Gene Perturbations
Set type: gene perturbation
Association: gene-gene associations by differential expression of gene A following perturbation of gene B
Measurement: gene expression by microarray

Increased expression (216):
SNED1, CXCL10, JDP2, IL1RAPL2, VPS4A, GPR34, FUT7, IPO9, ALCAM, MRPL18, CLDN4, NUCKS1, AZGP1, CLDN8, ITGBL1, GBP6, ALDH1A2, KRT15, ANKZF1, ASNS, GPR50, CXCL14, WNT4, PPP4R2, F13A1,
PAMR1, RNF141, SRPRA, TNNC2, STBD1, GPR68, POU2AF1, MPZL2, CYP26B1, FGF19, DDX17, LASP1, LYVE1, SERPING1, ZFYVE19, LRCH4, ZNF703, SLC24A3, GCNT1, OSR1, C9, PFDN5, SULT4A1, TGM4, PDE7B,
STRN4, MYOG, MYH3, CTHRC1, KCNK16, TMEM178A, KRI1, RDH13, TFDP1, CBLC, PCP4, KLF12, NUPR1, GJB6, NIPBL, SPARCL1, SNX15, MRPL32, NUDCD2, FMOD, MAST3, RHOH, LY86, USP21, ACTA1,
H1-10, APOD, SH3BGRL3, P2RX2, DNAJC5, GPR143, EPHA6, TGFBR2, GBP2, PTCH1, PIGH, RBM10, BLOC1S6, SPOCK3, DMRTA1, VNN1, S100B, NUB1, DPF1, PPFIA3, PLA2G2D, OTUD7A, ZNF296, CBLN2, AMPD3,
FJX1, RASSF10, RANBP3L, TUBA8, ADCY8, GXYLT2, ATP6V1H, GDPD2, ADM, COX4I2, REXO1, WDR70, CNEP1R1, HOXC10, KRT5, CYSLTR1, TGFB3, DDAH1, ATP1A2, BACE1, SNCG, TNNT1, FBLN7, TMOD1, WIF1,
VPS39, EMC10, RRP12, SHOX2, IL36B, GABRP, KCNK2, RGS7BP, R3HDM2, ZNF704, FAM181B, HSPA9, ACSM3, BIN3, IYD, FEZF1, SCAMP2, ITGAE, LSM14B, ABCA3, SAFB2, SUFU, CP, JPH4, GOT2,
GPANK1, C2CD5, BATF2, APBB3, NECAB1, ZSWIM4, CCN3, FRG1, SPP1, NCBP1, TMTC4, RFC2, CKLF, MMP17, DPYD, MIS12, ADGRE1, HOPX, GRIA1, L1CAM, SEMA3E, STRC, DHH, SLC26A8, CRISPLD1,
RNF19B, ADCK5, FBXO43, H2AZ2, ADM2, KRT14, RCVRN, ARHGAP20, FKBP5, C1QTNF3, PRKRA, SLITRK1, SRXN1, CENPO, ABITRAM, UFD1, SLC39A6, DKK2, NALCN, CLDN11, ADCY2, AGTR2, MIPOL1, CDH1, ANXA3,
E2F6, PLPPR1, SSTR1, RNF215, GOLPH3L, NSD2, BLNK, RSPO1, SNRNP25, HHEX, RAB30, TRMT2B, GJB2, HSF2BP, CALB2, MYL11

Decreased expression (258):
A2M AASS ABCA4 ABHD3 ACAD8 ACSL4 ADAMTS8 AFG3L2 AK8 AMER2 AMMECR1 ANAPC16 ANGPT1 ARHGAP15 ARSG ASB17 ASIC1 ATP11C ATP2B2 ATP2B3 ATP5MF B4GALT7 BAIAP2L1 BCL2L12 BDH1
BLOC1S2 BLOC1S4 CA14 CACNG7 CADPS2 CBX2 CCDC126 CCDC146 CCDC33 CCDC85A CCNO CDS1 CEP162 CERS4 CLEC18B CLYBL COL25A1 COL4A3 COL4A4 COL8A1 COL9A3 CRHBP CRLS1 CSGALNACT1 CSN2
CST9L CYB561D1 DAPK1 DAPL1 DDIT4L DEPDC1B DEUP1 DHDH DNAI1 DNALI1 DOCK1 DYNC1I1 E2F7 ELOVL7 EMB EPB41L4A EPC1 EPHX1 EPOR ERMN FABP4 FAM171B FAM81A FANCC FANCD2OS
FASTKD3 FBXW2 FCN1 FGF12 FOLR1 GALNT13 GALNT7 GCA GDF5 GLIS1 GNG4 GPM6A GPR27 GTPBP8 H2BW2 HCAR1 HCFC2 HFE HLA-A HSPB6 HTR2C IL33 IMPDH1 INPP5J IQCK
ITGA4 IVD IZUMO3 KCNA7 KCNE3 KCNG4 KCNV2 KLK4 KPTN LDHAL6B LOC100130301 LRRC23 LRRTM3 LYN LYRM2 MAMDC2 MAN1A2 MANSC1 MASP2 ME1 MED24 MGAT4B MIP MITF MMP10
MORN5 MOSPD1 MRAP2 MRPL11 MRPL41 MUC15 MYB MYO5B MYRIP NCBP2 NDUFA7 NDUFB3 NF1 NFKBID NFS1 NOC4L NOD1 NPEPPS NPNT NQO1 OCLN ORC1 OTOR OTUD1 OXSR1
PAX5 PCDHB1 PDC PDCD7 PDE6C PENK PEX14 PFKP PIGR PIGX PIP5K1B PLBD1 PLPBP PLPPR4 PMCH PNMA1 POLR2I POMP PON1 PPFIBP2 PRKAA2 PRKCQ PSD2 RAB20 RAD18
RBM14 RBM18 RD3 RDH5 RGL2 RGS12 RILP RLBP1 ROCK2 RPL3L RPS6KC1 SAC3D1 SAG SEMA3C SEPTIN4 SGMS2 SH3GLB2 SHISA2 SLC16A9 SLC22A24 SLC22A8 SLC24A1 SLC29A4 SLC2A12 SLC31A1
SLC4A10 SLC4A5 SLC5A6 SLC66A3 SLC6A15 SNAP91 SNRPD1 SORT1 SOSTDC1 SPAG17 SPATA18 SRSF9 STAU2 STEAP1 STOX1 SULT1C3 SURF1 SV2A SVOPL SYNJ1 SYT9 TAP1 TBC1D2 TBC1D9 TCFL5
TFEB THAP2 TLL1 TMEM72 TMPRSS11A TMTC1 TNS4 TOM1 TRHDE TRPM3 TSPAN33 TSSC4 TSTD2 TTC39B TTC9 TUFT1 UBE2O UBE2U ULK1 UQCR11 VAT1L VLDLR VWA3B WDR17 WFIKKN2
WSB2 ZBED3 ZDHHC9 ZFP14 ZMYM3 ZMYND10 ZMYND11 ZNF277

Study: GDS4440
Link: http://www.ncbi.nlm.nih.gov/geo/query/acc.cgi?acc=GDS4440
